GSE101239 4 V 1 VALPROIC ACID MOUSE
Mus musculus, Enrichr library RummaGEO DrugPerturbations 2025

Study: GSE101239
Set type: genes differentially expressed after treatment with a drug or compound
Resource: https://rummageo.com/

Up-regulated or higher (1642):
Abat Abca1 Abcb1b Abcb9 Abcc9 Abcd3 Abcg1 Abhd12 Abhd2 Abhd3 Abhd4 Abi1 Abtb2 Acadl Acadm Acan Ace2 Ache Acot11 Acsbg1 Acsl1 Acsl3 Acsl6 Acss1 Adam12
Adam17 Adam23 Adam9 Adamts1 Adamts6 Adap2 Adcy2 Adcy8 Adcyap1r1 Add3 Adgra2 Adgrf5 Adgrg1 Adgrl4 Adgrv1 Adhfe1 Adk Adora1 Adora2b Aebp1 Afap1l2 Aff1 Agbl2 Ago3 Ahcyl1
Ahnak Aifm2 Ak3 Ak5 Akap13 Akap7 Alcam Aldh2 Aldh5a1 Aldh7a1 Aldh9a1 Aldoc Als2cl Ampd3 Ankrd28 Ankrd40 Anks1b Ano1 Ano4 Anpep Antkmt Anxa4 Anxa6 Anxa7 Aox1
Apbb1ip Apcdd1 Hap1 Aplp2 Apoe Apold1 Appl2 Aqp4 Arap1 Arap2 Arfip1 Arhgap20 Arhgap26 Arhgap27 Arhgap29 Arhgap31 Arhgap5 Arhgef10 Arhgef19 Arhgef26 Arhgef3 Arhgef40 Arhgef5 Arhgef6 Arid5a
Arid5b Arl2bp Arl4a Arl5c Arln Armh4 Arpin Arrdc3 Arsb Arsk Art3 Dok1 Asah1 Asb13 Ascl1 Asic4 Asph Aspn Asrgl1 Ass1 Astn2 Ate1 Atf6 Atf7 Atg16l2
Atl3 Atp1a1 Atp1b2 Atp2a3 Axin2 Axl B2m B3galt5 B3gnt2 Baalc Bag3 Bambi Bcan Bet1 Bfar Bgn Bhlhe40 Bhlhe41 Bmp4 Bmp5 Bmp7 Bmper Brinp3 Bsg Bst2
Btbd3 Btd Btg2 C1galt1 C1ql1 C1ql2 C1ql3 C1qtnf2 C1qtnf7 C2cd2 Ca2 Ca4 Cables1 Calb2 Calcrl Cald1 Calu Camk1 Canx Capn1 Caprin2 Card11 Caskin2 Casq2 Cav1
Cav2 Cavin1 Cavin2 Cbs Cbx7 Cc2d2a Ccdc13 Ccdc190 Ccdc39 Ccdc82 Ccn1 Ccnd1 Ccnd2 Ccnd3 Cd164 Cd2ap Cd302 Cd34 Cd47 Cd53 Cd63 Cd81 Cd83 Cd9 Cdh19
Cdh20 Cdh5 Cdk2ap1 Cdk6 Cdkn1b Cdkn2c Cdo1 Cebpa Cebpb Cebpd Cecr2 Cep128 Cercam Cers2 Cers5 Cert1 Cfap69 Cfap96 Cfh Cflar Cgnl1 Chadl Chd7 Chmp2b Chpt1
Chrna4 Chst11 Chst2 Chst3 Chst5 Chst7 Cisd2 Cisd3 Ckb Clcn2 Clcn3 Clcn5 Cldn10 Cldn11 Cldn12 Cldn5 Clk1 Clmn Cln5 Cln6 Clock Clu Clxn Clybl Cmbl
Cmtm3 Cmtm4 Cmtm5 Cnbp Cnih4 Cnksr3 Cnn2 Cntn1 Cntn6 Cntnap1 Cobl Cobll1 Col11a2 Col16a1 Col1a2 Col4a1 Col4a2 Col4a5 Col5a3 Col8a1 Col9a2 Col9a3 Comt Cpe Cpeb1
Cplx2 Cpm Cpne2 Cpne3 Cpq Cpt1a Crat Creb3l1 Creb5 Crebrf Creg1 Creg2 Crlf3 Crot Cryab Crybg3 Csgalnact1 Csmd1 Csmd3 Cspg4 Cspg5 Csrp1 Ctbs Ctdsp1 Cthrc1
Ctnna1 Ctsa Ctsd Ctsf Ctsh Ctsl Ctso Ctss Cttnbp2 Cwc27 Cx3cl1 Cxcl12 Cxcl14 Cxcl16 Cxxc5 Cyp1b1 Cyp46a1 Cyp4v3 Cyp7b1 Cysltr2 Cystm1 Daam2 Dag1 Dars1 Dbi
Dbx2 Dcdc2a Ddah1 Ddhd1 Ddhd2 Ddr2 Ddx5 Decr1 Degs1 Dennd10 Dennd1a Dennd1b Dennd2a Dennd2b Dennd4a Dennd5a Deptor Derl1 Dgka Dgkb Dgkz Dhrs3 Dhrs7 Dhtkd1 Dio2
Dipk1c Dkk3 Dlc1 Dll3 Dll4 Dmd Dnaaf9 Dnah2 Dnah6 Dnajb1 Dnajb4 Dnajb9 Dnajc15 Dnajc27 Dnajc3 Dnase1l1 Dnmbp Dock1 Dock10 Dock11 Dock6 Dock9 Dpf2 Dpp6 Dpy19l4
Dram1 Dram2 Drd3 Dst Dtna Dusp1 Dusp16 Dusp3 Dync2h1 Dynlt3 Dysf Dzank1 Ece1 Ech1 Echdc2 Eci1 Edn3 Ednra Ednrb Eef2kmt Eeig1 Efemp2 Efhd1 Efhd2 Efs
Egflam Egfr Egr1 Ehd3 Lbp Eif2ak2 Elac1 Elovl5 Emc7 Emcn Emid1 Eml3 Eml5 Emp2 Emx2 Endod1 Enpep Enpp2 Enpp4 Enpp5 Entpd2 Entpd5 Eogt Epas1 Hlf Nbl1
Epb41l2 Epb41l4b Epdr1 Ephx2 Epm2a Epn2 Eps15 Eps8 Drc3 Erap1 Erbb3 Erbin Ermn Esyt1 Esyt2 Etfdh Etfrf1 Etnk1 Etnppl Etv4 Etv5 Eva1a Evc Evc2 Evi2a
Extl1 Extl2 Eya1 Eya4 Ezh1 Ezr Fa2h Fads6 Faim2 Fam107a Fam114a1 Fam13c Fam171b Fam174a Fam177a Fam204a Fam20a Fam3c Fbln5 Fbp1 Fbrsl1 Fbxl3 Fbxo3 Fcgrt Fcho2
Fcrl2 Fcrlb Fech Fermt2 Fgd6 Fgf1 Fgf2 Fgfrl1 Filip1l Fkbp14 Fkbp9 Fli1 Flt1 Flt3l Flt4 Fmn2 Fmo2 Fnbp1 Fnip1 Fos Fosb Foxc1 Foxd1 Foxf2 Foxn2
Foxo1 Foxo3 Foxs1 Frem1 Frmd7 Frmd8 Frmpd1 Frzb Fuca2 Fxyd1 Fxyd5 Fxyd6 Fyb1 Fzd6 G0s2 G6pc3 Gaa Gabpb2 Gabrb1 Gabrg1 Gadd45b Gadd45g Gal3st1 Galc Galnt3
Garem1 Gas6 Gata2 Gatm Gbe1 Gfap Gfra1 Gfra2 Ggact Ggta1 Ghdc Ghrl Ginm1 Gja1 Gjb6 Gjc2 Gjc3 Gkap1 Glce Gldc Gli1 Glis1 Glis3 Glmp Glo1
Glrb Gltp Glud1 Glul Gm2a Gmnn Gnai2 Gng11 Gng12 Gns Golim4 Gpbp1l1 Gpc5 Gpcpd1 Gper1 Gpld1 Gpm6b Gpnmb Gpr146 Gpr153 Gpr155 Gpr37 Gpr37l1 Gprc5b Gpt2
Gpx7 Gpx8 Gramd1c Gramd2b Grhl1 Gria4 Grid2 Grik4 Grin3a Grk3 Grm3 Grm7 Gsap Gsn Gstz1 Gsx1 Gucy1b1 Gusb Gyg1 H1f2 H1f4 H3c13 H6pd Habp4 Hadh
Hadhb Hapln1 Hapln3 Hapstr1 Hbegf Hbp1 Ppox Hdac9 Hells Helz2 Hepacam Herc6 Hes1 Hexb Heyl Hhip Hic1 Higd1b Hip1 Hip1r Hipk3 Hmgn2 Hnmt Cpd Hopx
Hrh1 Hrk Hsd11b1 Hsd17b11 Hsd17b12 Hsdl2 Hspa1a Hspa2 Hspa4l Hspa5 Hspb1 Hspb6 Hspb8 Htra1 Htra3 Hus1 Hyal1 Icosl Id4 Ier2 IFI27L2 Ifit2 Ifitm10 Ifngr1 Iftap
Igdcc4 Igf2 Igsf10 Igsf11 Igsf8 Ikbip Ikbkg Il10rb Il11ra1 Il13ra1 Il18 Il1rap Il34 Il6st Ildr2 Impact Inava Inf2 Ing5 Inka2 Inpp5a Inppl1 Insc Insig1 Rif1
Ints6l Iqgap1 Irag1 Irak1 Irf1 Irf2 Irx6 Islr Isoc1 Itga4 Itga7 Itga9 Itgav Itgb1 Itgb8 Itih3 Itih5 Itm2a Itm2b Itm2c Itpkb Itpr2 Itprid2 Itpripl2 Itsn2
Jak1 Jam2 Jam3 Jcad Jmjd1c Jun Junb Kank1 Kank2 Kansl1l Kcna2 Kcnb1 Kcne5 Kcnip3 Kcnj10 Kcnj16 Kcnj8 Kcnk1 Kcnn2 Kctd1 Kctd4 Kdm7a Khnyn KIAA1614 KIAA2012
Kif13a Kif1c Kif6 Klf12 Klf15 Klf2 Klf3 Klf6 Klf9 Klhl13 Klhl5 Kndc1 Kremen1 Krt10 Lad1 Lama2 Lamc1 Lamc3 Lamp1 Lamp2 Lap3 Laptm4a Laptm4b Lats1 Lgals3bp
Lgals8 Lgi1 Lgr4 Lhfpl2 Lhfpl3 Lima1 Limd1 Lims2 Tbx1 Lmbrd1 Lmcd1 Lmna Lnx1 Loxl3 Lpar6 Lpcat2 Lpcat3 Lrig1 Lrp1 Lrp1b Lrp4 Lrrc1 Lrrcc1 Lrrk2 Lrrn1
Lrrtm2 Lrrtm4 Lsamp Ltbr Luc7l2 Luzp2 Ly6e Lyn Lypd1 M6pr Magt1 Malt1 Maml2 Man2b2 Manea Map2k1 Map3k1 Map3k20 Map3k8 Gck Map6d1 Map7 Map7d2 Mapkapk3 Marchf1
Mars2 Mat2a Matn4 Mavs Mbnl1 Mbnl2 Mboat7 Mc1r Mcm3 Mcm4 Mcm6 Mdm4 Me3 Med12l Megf10 Megf11 Meox1 Mertk Mesd Metap1d Metrn Mfap3l Mfge8 Mfn1 Mfsd1
Mga Mgll Mgme1 Mgp Mia2 Mical2 Mid1ip1 Mif4gd Mindy1 Mindy2 Mitf Mkln1 Mlc1 Mlxipl Mmd2 Mmp15 Mmp2 Mmrn2 Mnmip1 Mob3c Mobp Mpdz Mphosph9 Mppe1 Mro
Mroh7 Mrtfa Msi2 Msn Msrb2 Mt3 Mtarc2 Psap Mtmr10 Mtnr1b Mtss2 Mvp Mxra7 Myadm Mybl2 Myh6 Myh7b Myh9 Myl9 Mylk Myo10 Myo6 Myorg Myrf Myrip
N4bp2l1 Naaa Naalad2 Nacc2 Naga Nalcn Naprt Nbeal1 Nbn Ncald Nceh1 Nck1 Ncoa3 Ndp Ndrg2 Nebl Necab2 Nek1 Nek7 Neu4 Neurod1 Neurod4 Nfat5 Nfatc1 Nfe2l2
Nfic Ngef Nherf1 Nhlh1 Nid1 Nim1k Nipal3 Nipsnap2 Nkx2-2 Nmrk1 Noct Nodal Nostrin Notch1 Notch2 Notch3 Nova1 Npas4 Npc1 Npepl1 Cnp Nptn Nqo2 Nr1d2 Nr1h3
Nr3c1 Nr3c2 Nr4a1 Nrarp Nrbp2 Nrxn1 Nsmaf Nt5dc1 Ntn1 Ntn4 Ntrk2 Ntsr2 Nudt5 Numb Nupr1 Nwd1 Nxph1 Nxt2 Oaf Odad1 Olfml1 Olig1 Olig2 Omg Opalin
Ophn1 Oplah Optn Osmr Ostf1 P2rx4 P2rx6 P2rx7 P2ry1 P2ry13 P2ry14 P4ha1 Pacsin3 Padi2 Pakap Pald1 Pamr1 Paqr6 Paqr7 Paqr8 Parp12 Parp3 Parp4 Parp8 Parp9
Parvb Pbk Pbxip1 pc Pcca Pcdh1 Pcdh10 Pcdh11x Pcdh15 Pcdh20 Pclaf Pcmtd2 Pcna Pcp4 Pcp4l1 Pcsk6 Pde7b Pde8a Pde8b Pdgfb Pdgfra Pdgfrb Pdk4 Pdlim4 Pdlim5
Pdpn Pdxk Pdzd2 Pecam1 Per2 Per3 Perp Pex5l Pex7 Pgap6 Pgcka1 Pgghg Ggt1 Pglyrp1 Pgp Phactr2 Phc3 Phgdh Phka1 Phkb Phkg1 Phldb1 Phldb2 Phyh Pi4k2b
Pid1 Pigl Pign Pigz Pik3c2a Pik3ip1 Pip5k1b Pipox Pkn1 Pla2g7 Pla2r1 Plaat3 Plat Plcb3 Plcd1 Plcd4 Plce1 Plcl1 Pld1 Plec Plekha2 Plekha6 Plekhb1 Plekhg3 Plekhh3
Plekho2 Plin3 Pllp Plod1 Plod2 Plp1 Plpp3 Plpp4 Plppr5 Pls3 Plscr4 Plxdc1 Plxdc2 Plxnb3 Pnma3 Pnp Pnpla6 Pnpla7 Poglut2 Pole2 Polg Pon2 Ppfibp1 Ppfibp2 Ppm1k
Ppp1r15a Ppp1r3c Ppp1r9a Ppp3cc Ppt1 Ppwd1 Prag1 Prdx1 Prdx4 Prdx5 Prelp Prex2 Mbp Prim1 Prkcb Prkch Prkcq Prkd1 Prkg2 Prkn Prnp Prodh Pros1 Proser2 Prox1
Prpf39 Prrt1 Prrt2 Prrx1 Prss23 Prune2 Prxl2a Prxl2c Psat1 Pstpip2 Ptar1 Ptbp3 Ptch1 Ptgds Ptgr2 Ptgr3 Pth1r Ptn Ptpn13 Ptpn14 Ptpn22 Ptprb Ptprn Ptprz1 Pts
Pttg1 Pttg1ip Ptx3 Pura Purb Pxdc1 Pxmp2 Tns1 Pygb Pygm Qdpr Qki Qpct Qsox1 Qtrt2 Rab20 Rab29 Rab31 Rab33b Ralgapa1 Ramp1 Ramp2 Ranbp2 Ranbp3l Rap1a
Rap1gap Rapgef3 Rarg Rarres2 Rasa3 Rasd2 Rasgrp1 Rasgrp2 Rasgrp3 Rassf1 Rassf8 Rbbp7 Rbm39 Rbm7 Rbms1 Rbpjl Rbpms Rcan2 Rcan3 Rcn3 Reck Relb Rell1 Rem1 Rerg
Resf1 Retreg1 Retsat Rflnb Rftn2 Rfx4 Rgcc Rgl3 Rgs20 Rgs4 Rgs5 Rgs7bp Rhbdd1 Rhbdf1 Rhoa Rhob Rhoc Rhod Rhog Rhoq Rictor Rida Rin2 Rlbp1 Rnf13
Zfp36 Rnf144b Rnf213 Rnf43 Rnft1 Rnh1 Rnpc3 Robo4 Rora Rorc Rpa1 Rras Rrbp1 Rsad2 Rsu1 Rtkn Rxra S100a1 S100a10 S100a13 S100a16 S100a3 S100b S1pr1 S1pr3
Sacs Samd4 Samd5 Samhd1 Sapcd2 Sash1 Scara3 Scarf1 Scel Scg3 Scrg1 Sdc2 Sdc3 Sdc4 Sdha Sdr42e1 Sec11c Sec14l2 Sec62 Sel1l3 Selenof Selenom Selenop Selenot Sema3c
Sema3d Sema3e Sema3g Sepsecs Septin10 Septin2 Septin4 Septin7 Septin8 Serinc3 Serinc5 Serpine2 Serping1 Sesn3 Setd7 Sfmbt2 Sfrp4 Sfxn5 Sgcb Sgk1 Sgk3 Sgms1 Spp1 Sgpp1 Sh2b3 Sh3bp4
Sh3d19 Shc4 Shfl Shisa8 Shisal1 Shmt1 Sigirr Sik3 Sil1 Sirpa Sirt2 Slc12a2 Slc12a4 Slc13a3 Slc14a1 Slc15a2 Slc16a12 Slc16a4 Slc16a6 Slc19a1 Slc1a2 Slc1a3 Slc1a4 Slc20a2 Slc22a17
Slc22a4 Slc22a8 Slc25a18 Slc25a37 Slc25a42 Slc26a1 Slc27a1 Slc2a1 Slc2a10 Slc2a13 Slc30a1 Slc30a4 Slc31a2 Slc33a1 Slc35a3 Slc38a11 Slc38a3 Slc39a12 Slc3a2 Slc40a1 Slc44a1 Slc44a2 Slc46a3 Slc4a10 Slc5a7
Slc6a1 Slc6a11 Slc6a13 Slc7a10 Slc7a11 Slc7a3 Slc8b1 Slc9a7 Slc9a9 Slco1c1 Slco2b1 Slitrk3 Smc2 Smc4 Smc5 Smim32 Smoc1 Smpdl3a Snapin Sned1 Sntb1 Snx14 Snx19 Snx22 Snx25
Snx5 Snx8 Snx9 Soat1 Sod3 Sorbs3 Sorcs1 Sorcs3 Sowaha Sox1 Sox10 Sox13 Sox2 Sox6 Sox8 Spaar Spag1 Spag9 Sparc Sparcl1 Spata13 Spin4 Spock2 Spon1 Spry2
Spry4 Sptb Sqor Srarp Srgn Sri Srpk3 Srsf5 Ss18 Sspn Ssr1 Ssr3 St3gal4 St3gal6 St6galnac5 Stag3 Stambpl1 Stard10 Stard13 Stard8 Stard9 Stat1 Stat2 Stat3 Stk32a
Stom Ston2 Stra6 Stt3a Stx3 Stxbp3 Stxbp5l Sulf1 Sulf2 Susd5 Susd6 Svil Swt1 Syde1 Syn2 Syne1 Syngr2 Synm Syt11 Syt2 Tac2 Taf9b Tap2 Tapbp Tapt1
Tatdn3 Tbc1d12 Tbc1d15 Tbc1d2b Tbc1d31 Tbc1d4 Tbcel Tbx15 Tbx18 Tbx3 Tceal3 Tcf24 Tcf7 Tcf7l2 Tcp11l2 Tead1 Tef Polk Tfeb Tfpi Tfrc Tgfa Tgfb1i1 Tgfb2 Tgfbr3
Tgif1 Thbs4 Thrb Thrsp Thy1 Tial1 Timp3 Timp4 Tiparp Tipin Tjp1 Tjp2 Tlcd1 Tln1 Tlr3 Tm4sf1 Tm7sf3 Tm9sf1 Tmbim1 Tmbim6 Tmcc3 Tmco1 Tmed10 Tmed5 Tmed7
Tmem100 Tmem106b Tmem109 Tmem123 Tmem132b Tmem132e Tmem135 Tmem144 Tmem161b Tmem176b Tmem18 Tmem196 Tmem200b Tmem204 Tmem209 Tmem229a Tmem25 Tmem254 Tmem255a Tmem255b Tmem47 Tmem51 Tmem59 Tmem86a Tmem9
Tmem97 Tmem9b Tmtc3 Tnfaip1 Tnfaip8 Tnfrsf11b Tnfrsf1a Tnfsf12 Tnr Tnrc18 Tns2 Tns3 Tnxb Tob1 Tob2 Tom1 Tom1l2 Tor1aip1 Tor1aip2 Tor3a Tpcn1 Tpm1 Tpp1 Traf1 Tram1
Trem2 Trh Tril Trim25 Trim68 Trip11 Trip4 Trmt2b Trpc3 Trpm7 Tsc22d4 Tsen15 Tspan12 Tspan2 Tspan3 Tspan4 Tspan7 Tspo Ttc12 Ttc14 Ttc8 Ttll3 Ttll8 Ttyh1 Ttyh2
Txndc16 Txndc5 Txnip Ucn Ugdh Uggt2 Ugp2 Ugt8a Uhrf1 Unc13c Unc5b Unc5c Unc80 Unc93b1 Usp18 Usp2 Usp24 Usp35 Usp53 Usp8 Vamp1 Vamp3 Vangl1 Vasn Vcan
Vcl Vegfa Vnn1 Vps13a Vps13b Vsig10 Vsir Vstm4 Vwa1 Vwf Vxn Wasf3 Wasl Wdhd1 Wdr1 Wdr41 Wfdc1 Wipf1 Wipi1 Wnk1 Wscd1 Wwtr1 Xiap Xkrx Xpo1
Xylt1 Yme1l1 Ythdc1 Zbtb1 Zbtb20 Zbtb4 Zbtb46 Zbtb7b Zc3hav1 Zcchc24 Zcwpw1 Zdhhc1 Zdhhc2 Zdhhc23 Zdhhc6 Zeb1 Zfp326 Zfp329 Zfp365 Zfp366 Zfp367 Zfp36l1 Zfp36l2 Zfp488 Zfp503
Zhx1 Zhx2 Zhx3 Zic2 Zic5 Zmat1 Zmpste24 Zmym6 ZNF23 ZNF395 ZNF438 ZNF853 Zranb3 Zscan26 Zup1

Down-regulated or lower (273):
Grp, Abr, Acin1, Acly, Acvr1c, Add2, Adgrl2, Aff3, Akap9, Akt3, Anapc2, Anapc5, Ankrd13b, Ankrd63, Arhgap33, Arhgap35, Arhgef7, Atat1, Atxn7l3, Auts2, B4galt2, Bach2, Bag6, Bcl11a, Bcl11b,
Bcl7a, Bcl9, Bmp3, Brsk2, Cabp7, Cacna1h, Cacnb3, Camsap1, Camsap3, Cbln2, Ccng2, Cd24a, Cdh12, Cdh7, Cdk4, Cdk5r1, Celf2, Celf4, Celf5, Chd3, Chmp4c, Cic, Clip2, Clip3, Clstn2,
Cntnap3, Cpne4, Crabp1, Crhr1, Crmp1, Crym, Ctnna2, Ctxn1, Cyria, Dab2ip, Dbn1, Dcaf7, Dchs1, Dcx, Dlgap2, Dpf1, Dpy19l1, Drd1, Dync1h1, Efnb2, Eif4a1, Eif4ebp2, Epha5, Evl, Fam131c,
Fam168b, Fam171a2, Fbxl19, Fbxl22, Fgf10, Fgf18, Fgfr4, Fnbp1l, Foxg1, Frey1, Frmd5, Fst, Rufy3, Gdi1, Gpc1, Gpc2, Gpr139, Gpr21, Gpr22, Gprin3, Hdac6, Hectd4, Hivep2, Hmgcs1, Hycc1,
Igsf3, Ina, Inpp5f, Irak4, Itprid1, Itsn1, Jph4, Kalrn, Kcna3, Kcnh5, Kcnk9, Kcnq2, Kdm1a, Kdm4a, Kdm5b, Kdm6b, KIAA0930, Kif21b, Kif3c, Kif5c, Klhl29, Klhl34, L1cam, Lck, Lhx6,
Lingo2, Lipg, Lix1l, Lmtk3, LOC728392, Lrrc46, Lsm14b, Maged1, Magel2, Map1b, Map2, Map4k4, Map7d1, Mapt, Marchf11, Mark1, Matcap1, Medag, Meis2, Mex3a, Midn, Mlip, Mllt3, Mmp24, Mmp9,
Mpp2, Myt1l, Nav2, Nav3, Nbea, Nedd4l, Nefl, Neurl4, Neurod2, Nfasc, Nova2, Npdc1, Npy, Nrep, Ntng1, Ntsr1, Nup210l, Nxph2, Olfm4, Otof, P2rx2, Pacs2, Pcbp4, Pcdha10, Pcdha3,
Phc2, Phf21b, Pla2g4e, Plag1, Plppr3, Plxna1, Plxna2, Plxna4, Pnoc, Podxl2, Pogk, Ppp2r1b, Pram1, Prokr2, Prrc2a, Prrc2b, Psd, Ptov1, Ptprf, Rab11b, Reep1, Rhov, Rimklb, Rims4, Cck,
Rnf223, Robo1, Robo2, Ror2, Rpp25, Rspo2, Rspo3, Rundc3a, Runx1t1, Samd14, Scml4, Sco2, Sema4c, Septin3, Sez6, Shank1, Shtn1, Slc14a2, Slc29a4, Slc38a2, Slc45a3, Slc4a11, Smarcc2, Smarcd3, Sorl1,
Sox11, Sox12, Sptbn2, Srgap1, Ssbp3, Sst, St8sia2, Stk32c, Tbc1d16, Tbr1, Tenm4, Tfap2d, Tiam2, Tmem131l, Tmem44, Tnrc18, Tnrc6c, Top2b, Trim28, Trim37, Trp53bp1, Trp53i11, Trpv6, Ttc28, Ttc3,
Ttyh3, Tuba1a, Tulp4, Ulk1, Unc5d, Usp22, Usp43, Vipr1, Wasf1, Wdr47, Wiz, Wnk2, Xpr1, Ywhag, Ywhaz, Zbtb12, Zcchc14, Zfp462, Zfp821, Zfta, Zmiz2, Znrf2, Zswim4
